BRD-K16485616_mocetinostat_MCF7_24_h_1.11_um
Homo sapiens, Harmonizome dataset LINCS L1000 CMAP Signatures of Differentially Expressed Genes for Small Molecules

Set type: small molecule perturbation
Association: gene-small molecule associations by differential expression of gene following small molecule perturbation
Measurement: gene expression by L1000 assay

Increased expression (41):
1060P11.3 ABHD3 ADM AGR2 AKAP7 AKR1C3 ALDOC APOD CGA DDIT4 DIO2 EPN2 F2RL1 FABP7 FBLN1 GPM6A HMOX1 ME1 MLLT11 MMD MMP19 MNAT1 NFIL3 NRN1 PIP5K1B
PLA2G2A PNMA2 RBP4 S100P SCGB2A1 SELENOP SLC26A2 STC1 SYNGR3 TFPI TIMP4 TNNC1 TRD TRDV3 TSPAN13 UCHL1

Decreased expression (23):
CA2, CD24, CDH1, COG7, DDX3Y, GTPBP8, GUSBP11, IGFBP7, IGLJ3, IGLV2-23, JMJD6, KCTD12, NPEPL1, PBX3, PDLIM1, PRDX2, PRPF4, PYCARD, RCBTB2, RFC2, RGS5, RPS4Y1, SULF1
